Gene list: BRD-U64521890_XMD16-144_A375_24_h_1.11_um
Species: Homo sapiens
Database: Harmonizome dataset LINCS L1000 CMAP Signatures of Differentially Expressed Genes for Small Molecules
Set type: small molecule perturbation
Association: gene-small molecule associations by differential expression of gene following small molecule perturbation
Measurement: gene expression by L1000 assay

Increased expression (70):
- FOSB (FosB proto-oncogene, AP-1 transcription factor subunit)
- SDC2 (syndecan 2)
- JAK1 (Janus kinase 1)
- GSTM3 (glutathione S-transferase mu 3)
- SYBU (syntabulin)
- KRT23 (keratin 23)
- TRPS1 (transcriptional repressor GATA binding 1)
- GPM6B (glycoprotein M6B)
- H2BC21 (H2B clustered histone 21)
- VNN1 (vanin 1)
- H3C10 (H3 clustered histone 10)
- CCDC92 (coiled-coil domain containing 92)
- DSP (desmoplakin)
- PDCD4 (programmed cell death 4)
- NFIB (nuclear factor I B)
- NR4A2 (nuclear receptor subfamily 4 group A member 2)
- H2AC6 (H2A clustered histone 6)
- ATF3 (activating transcription factor 3)
- PLCB4 (phospholipase C beta 4)
- STOM (stomatin)
- BTG1 (BTG anti-proliferation factor 1)
- TFF1 (trefoil factor 1)
- CD55 (CD55 molecule (Cromer blood group))
- PROM1 (prominin 1)
- H2BC6 (H2B clustered histone 6)
- SERPINB5 (serpin family B member 5)
- SESN1 (sestrin 1)
- AZGP1 (alpha-2-glycoprotein 1, zinc-binding)
- RPS27L (ribosomal protein S27 like)
- H2BC5 (H2B clustered histone 5)
- ID1 (inhibitor of DNA binding 1)
- CADM1 (cell adhesion molecule 1)
- ZMAT3 (zinc finger matrin-type 3)
- ITPRID2 (ITPR interacting domain containing 2)
- S100A8 (S100 calcium binding protein A8)
- VAT1 (vesicle amine transport 1)
- H2BC7 (H2B clustered histone 7)
- COX6A1 (cytochrome c oxidase subunit 6A1)
- SERPINA3 (serpin family A member 3)
- H4C8 (H4 clustered histone 8)
- SLC25A4 (solute carrier family 25 member 4)
- AKR7A3 (aldo-keto reductase family 7 member A3)
- BID (BH3 interacting domain death agonist)
- CYP3A5 (cytochrome P450 family 3 subfamily A member 5)
- CES2 (carboxylesterase 2)
- H2BC9 (H2B clustered histone 9)
- DDX17 (DEAD-box helicase 17)
- SLC12A2 (solute carrier family 12 member 2)
- FCGBP (Fc gamma binding protein)
- CEMIP2 (cell migration inducing hyaluronidase 2)
- TM4SF1 (transmembrane 4 L six family member 1)
- CDKN1A (cyclin dependent kinase inhibitor 1A)
- RARRES1 (retinoic acid receptor responder 1)
- ZFP36 (ZFP36 zinc finger CCCH-type)
- FDXR (ferredoxin reductase)
- ORAI3 (ORAI calcium release-activated calcium modulator 3)
- 1060P11.3
- KIF2C (kinesin family member 2C)
- H1-2 (H1.2 linker histone, cluster member)
- H2BC12 (H2B clustered histone 12)
- H2BC4 (H2B clustered histone 4)
- PHYH (phytanoyl-CoA 2-hydroxylase)
- ID2 (inhibitor of DNA binding 2)
- SOX9 (SRY-box transcription factor 9)
- PIK3R3 (phosphoinositide-3-kinase regulatory subunit 3)
- GLS (glutaminase)
- NR4A3 (nuclear receptor subfamily 4 group A member 3)
- UGT2B17 (UDP glucuronosyltransferase family 2 member B17)
- H2BC12L (H2B clustered histone 12 like)
- CD47 (CD47 molecule)

Decreased expression (59):
ACTN1, ARHGDIB, ATP6V1D, BCAT1, C2CD2, CCNA2, CDC25A, CDC6, CENPN, CHEK1, COL4A2, COL5A2, CST1, CXCL13, CXCR4, CYP4B1, DCK, DUT, E2F2, ENPP2, FEN1, GALNT12, GINS1, GSTP1, HLA-DMA,
HLA-DPA1, HLA-DPB1, HLA-DQB1, HLA-DRA, HSD17B11, IGHM, IGKC, IGL, MAD2L1, MCM2, MCM5, MCM6, MCM7, MS4A1, MYBL2, MYLK, NIBAN1, NME4, PAXIP1, PCLAF, PLBD1, POLE2, PRIM1, PSPH, PYCR1,
RAD51AP1, RFC2, RFC3, RFC4, SORBS3, SRC, TCF3, TIPIN, TNS1
